Silenced gene: ATP1A1
Species: Homo sapiens
Database: CM4AI KOLF21J CRISPRi Gene Perturbation Atlas, Harmonizome

Up-regulated genes (227):
SEMA4D, CNIH1, SMG6, WDR74, SLN, CADPS, LKAAEAR1, SERTM1, ATOH1, SDR9C7, KRTAP5-11, PHACTR2, SCRT2, ABCB11, B3GNT3, MACF1, SLC1A2, TIPE2, DNAJC5G, GMPPB, LY6S, ERC1, AAGAB, UCP3, MOV10L1,
XCL1, CRIP1, CXCL16, OPN5, FKBP14, CLCN6, STAP1, WWOX, R3HDML, ENO2, NTNG2, C11orf68, SLC25A30, WFDC11, MBOAT4, SLC22A7, C10orf90, OR52K2, WFDC13, TMPRSS5, PRADC1, AGAP1, GRIN2C, TRIM13, HES6,
CFAP74, CPAP, LAPTM5, PLCD1, SLC34A2, WFDC6, INSM1, ABCG4, ISLR2, ASGR2, PEX1, VWA3A, PBOV1, ATOH7, PLA2G2C, IL19, CYP2A6, SPEM2, NMBR, MYH6, TM4SF1, ABCC9, OR52H1, SUSD6, GYPB,
FPGS, MRPS31, SMDT1, SLC35G5, RNF183, NXT2, H3C14, KCNJ9, SPHK1, LAMP5, TSC22D2, TKT, CRH, SERPINB7, PIWIL3, SPON1, ASIC3, NCR3LG1, MRC1, PPRC1, ANO1, EDN1, AKIP1, ADAM20, NECTIN4,
AGBL3, GPC3, TSNAXIP1, MANSC4, FOSB, AKR1D1, GJA4, MIP, SRGN, HYPK, RANBP3L, KASH5, ACRBP, HHIPL2, C9orf50, BAAT, MID2, DGAT2L6, TAS2R4, CTSS, MFAP5, ART1, CLCF1, NGB, ZFP92,
DUSP11, BECN1, RGS7, CATSPERZ, CLDN14, CPQ, WSCD2, ALDH1B1, LRRK2, IL2RA, NPIPB9, FOXD1, FAM161B, ADH5, ZMYND10, MYO16, SPINK1, KLHL33, NLRP7, KCNQ2, PCDHGB2, IL18R1, EXTL1, CDHR5, MEIKIN,
GSDMA, SLC37A2, CLCNKA, ADAM7, PIP, TMEM132C, STOML1, ADPRHL1, PSAP, MUCL3, TREH, RBP4, C1QTNF9B, CYP2C9, NSG2, PRSS55, TEX46, DCLK3, GRP, GDPD3, SLC38A3, KCNS1, FNDC7, GPRIN1, TAF6,
CCDC68, ACTA1, TCEA3, C9orf152, EFCAB3, ALDH1A1, SPMIP3, CCDC42, DDX55, ANKRD13A, MAGEA4, GPER1, RIBC1, ANAPC11, SGCG, ZNF540, ADAD2, SPAM1, OVOL3, CCNP, DCAF4L1, CALU, ULBP1, C11orf86, CPHXL2,
CMTM8, GJA10, LIMS2, ATP5MC2, SNX31, SVOP, C20orf204, RUNX3, PASD1, ADAM29, SLC36A2, EMC6, SUOX, SLC7A7, MBLAC2, ALDH3A1, PRTN3, TMEM205, NAT8, FAM131C, MYLK4, ELOA2, MAP6, GCKR, PTGER2,
NOMO3, RNF144A
